Vinblastine (sulfate)_H4
Homo sapiens, Harmonizome dataset Tahoe Therapeutics Tahoe 100M Perturbation Atlas

Vinblastine (sulfate) perturbation in H4 cell line (Tahoe Therapeutics)

Set type: drug perturbation
Association: gene-drug perturbation associations by differential expression of gene following drug perturbation
Measurement: gene expression by RNA-seq

Increased expression (100):
IGFBP3 EGFR SAMD4A CREB5 GAPDH AKAP12 HSP90B1 TRIO PLOD2 GBE1 TGFBI NEDD4L DST MMP12 HILPDA EGR1 GOLGB1 HERC4 CADM1 FAM13A FNDC3B FAM107B LOXL2 GFPT1 FTH1
GPATCH2L ZNF395 IGFBP5 DENND4A TEAD1 ERO1A TNS3 GLS2 BACE2 ETS1 NEDD4 MYO1B ARHGAP22 PDIA3 GNPDA1 DOCK5 MYOF ABL2 LDHA HDAC9 NABP1 ANXA2 MON2 HYCC1 GNB1
BNIP3L HLA-B FRMD4A DTNA KMT2E EPAS1 ERRFI1 CDK6 CPNE1 TUT4 COPA FHIP1A HELZ MARCHF1 PPP3CC MYLK ARIH1 FNIP1 HLA-A LRRFIP1 MAGT1 SERPINE1 ZNF292 KDM3B ITGB3BP
HIP1 GDF15 NAP1L4 SMC5 ELL2 PLIN2 NAV3 HIVEP2 P4HB RAP1B TPM4 MAGI2 SMYD3 ATF4 DYM PCNX4 GPC5 ARID4B TMOD3 CEMIP2 GOLGA4 UGDH JMJD1C ADARB1 FBXO11

Decreased expression (100):
HNRNPA2B1, MT2A, HSPA5, HSP90AB1, AHNAK, COL6A3, KCNMA1, ZC3HAV1, TMSB10, SEMA3A, GRB10, RPS27A, AUTS2, CANX, UBC, HNRNPH1, MT1X, IMMP2L, PDE4D, TXNRD1, GARS1, PTMA, PTK2, ITGB1, MYH9,
MAP4K4, NAMPT, TXNIP, ANKRD11, RPS3, DYNC1H1, CHD6, KYNU, NLGN1, CD44, RABGAP1L, DDX17, WWTR1, STK17A, TCF12, YWHAE, ANTXR2, SRSF11, WSB1, PHF14, ITGA2, SDC4, ZNF841, SYT1, PRIM2,
RICTOR, PLEC, GLCCI1, HS6ST3, RPLP2, DGKD, CDKAL1, NALF1, MKLN1, RACK1, RPL28, CCT6A, KCTD16, LRBA, COL7A1, BBS9, RPL23, HSPA8, CEP128, SPRED1, EHBP1, URI1, FTL, ASPH, APP,
EIF4A1, MACF1, CNOT2, EEF2, CELF1, RFX8, GANAB, VCL, JARID2, ACTR3, RPL12, FAF2, LYPD6B, PCBP3, WWOX, TENT5A, ACTN1, PTPRG, BRD4, TNRC18, DNAJC5, MAML3, LUC7L2, TAS2R14, PARVA
